Organism: Homo sapiens
Source: Enrichr library LINCS L1000 Chem Pert
Set type: genes differentially expressed after treatment with a drug or compound
Resource: https://clue.io/

Up-regulated or higher (40):
ATP8B2 PLSCR2 ADD3 NFX1 PTK2B SLC29A1 SLC38A6 RBM15B AOX1 TIPARP ADH5 RFPL2 SPINK2 MLNR CDHR1 AKAP13 PTPRJ RRP8 DMWD SNCA GAR1 SLC27A3 CTTN CYP2W1 HUNK
MNAT1 MVB12B PATJ DCAF10 CCL25 NUDT9 UBE2C BRAP FEN1 PPIA RNASEH2A ASRGL1 RFX1 ATP2A3 ADK

Down-regulated or lower (35):
ADAM20, ARL1, ARSD, ATP6V1D, BECN1, BSPRY, BZW1, CALM1, CASP7, CCN2, CENPC, CHMP6, CLDN11, CNOT4, COL11A2, CPNE6, CRISP3, CRK, DDR1, DLGAP1, DNAJC9, EED, EML3, GABRG2, GNAS,
H2BC12, HNRNPH2, ITFG2, KHDC4, PCLAF, RPL39L, UBE3B, ZNF586, ZNF821, ZNF83

Gene set: CPC015 NPC 24H-anagrelide hydrochloride-10.0
